Organism: Homo sapiens
Source: Harmonizome dataset PerturbAtlas Signatures of Differentially Expressed Genes for Gene Perturbations
Set type: gene perturbation
Association: gene-gene perturbation associations by differential expression of gene A following perturbation of gene B
Measurement: gene expression by RNA-seq

Increased expression (91):
- SLC19A1 (solute carrier family 19 member 1)
- FGF14 (fibroblast growth factor 14)
- GPR39 (G protein-coupled receptor 39)
- PAQR3 (progestin and adipoQ receptor family member 3)
- MXD3 (MAX dimerization protein 3)
- CCDC18 (coiled-coil domain containing 18)
- NME7 (NME/NM23 family member 7)
- IQCK (IQ motif containing K)
- SZT2 (SZT2 subunit of KICSTOR complex)
- TGFB1 (transforming growth factor beta 1)
- ITGB1BP1 (integrin subunit beta 1 binding protein 1)
- SLFNL1 (schlafen like 1)
- PTRH2 (peptidyl-tRNA hydrolase 2)
- BRD7 (bromodomain containing 7)
- TSPAN31 (tetraspanin 31)
- DMAC2L (distal membrane arm assembly component 2 like)
- C11orf68 (chromosome 11 open reading frame 68)
- MATCAP2 (microtubule associated tyrosine carboxypeptidase 2)
- RFC5 (replication factor C subunit 5)
- BMP6 (bone morphogenetic protein 6)
- LPCAT3 (lysophosphatidylcholine acyltransferase 3)
- TSPAN14 (tetraspanin 14)
- DIPK1B (divergent protein kinase domain 1B)
- XYLT1 (xylosyltransferase 1)
- TTI2 (TELO2 interacting protein 2)
- ABI2 (abl interactor 2)
- YIPF2 (Yip1 domain family member 2)
- COL6A1 (collagen type VI alpha 1 chain)
- RNF34 (ring finger protein 34)
- CLTC (clathrin heavy chain)
- IL17D (interleukin 17D)
- CENPP (centromere protein P)
- WRAP53 (WD repeat containing antisense to TP53)
- GSDME (gasdermin E)
- NUDT17 (nudix hydrolase 17)
- MFSD11 (major facilitator superfamily domain containing 11)
- DEGS2 (delta 4-desaturase, sphingolipid 2)
- SLC15A3 (solute carrier family 15 member 3)
- TAF10 (TATA-box binding protein associated factor 10)
- TRIM59 (tripartite motif containing 59)
- STK17A (serine/threonine kinase 17a)
- EPHA1 (EPH receptor A1)
- TUBA1C (tubulin alpha 1c)
- ENO3 (enolase 3)
- MFSD6 (major facilitator superfamily domain containing 6)
- TYW1 (tRNA-yW synthesizing protein 1 homolog)
- BEST1 (bestrophin 1)
- TIMM22 (translocase of inner mitochondrial membrane 22)
- TPSG1 (tryptase gamma 1)
- PREPL (prolyl endopeptidase like)
- SLITRK5 (SLIT and NTRK like family member 5)
- SCAND1 (SCAN domain containing 1)
- MMP24OS (MMP24 opposite strand)
- C1orf56 (chromosome 1 open reading frame 56)
- ALOX12B (arachidonate 12-lipoxygenase, 12R type)
- BOLA1 (bolA family member 1)
- CLDN2 (claudin 2)
- DLD (dihydrolipoamide dehydrogenase)
- PKMYT1 (protein kinase, membrane associated tyrosine/threonine 1)
- BRICD5 (BRICHOS domain containing 5)
- DIS3 (DIS3 exosome endoribonuclease and 3'-5' exoribonuclease)
- PMPCB (peptidase, mitochondrial processing subunit beta)
- UNC45A (unc-45 myosin chaperone A)
- EIF2AK2 (eukaryotic translation initiation factor 2 alpha kinase 2)
- ZC3H14 (zinc finger CCCH-type containing 14)
- VPS35L (VPS35 endosomal protein sorting factor like)
- HAGHL (hydroxyacylglutathione hydrolase like)
- C1orf54 (chromosome 1 open reading frame 54)
- TRRAP (transformation/transcription domain associated protein)
- IFT80 (intraflagellar transport 80)
- CCDC97 (coiled-coil domain containing 97)
- ENOSF1 (enolase superfamily member 1)
- SPDYE3 (speedy/RINGO cell cycle regulator family member E3)
- DNASE1 (deoxyribonuclease 1)
- BTD (biotinidase)
- ZSCAN32 (zinc finger and SCAN domain containing 32)
- COX20 (cytochrome c oxidase assembly factor COX20)
- GLRX2 (glutaredoxin 2)
- EEF1A2 (eukaryotic translation elongation factor 1 alpha 2)
- CRACR2B (calcium release activated channel regulator 2B)
- COG1 (component of oligomeric golgi complex 1)
- PSMB7 (proteasome 20S subunit beta 7)
- SLC25A26 (solute carrier family 25 member 26)
- ITGAE (integrin subunit alpha E)
- ANKRD37 (ankyrin repeat domain 37)
- LRRC75A (leucine rich repeat containing 75A)
- ZFP36L2 (ZFP36 like 2 zinc finger CCCH-type)
- AKT3 (AKT serine/threonine kinase 3)
- SPAG17 (sperm associated antigen 17)
- LETM2 (leucine zipper and EF-hand containing transmembrane protein 2)
- LYRM2 (LYR motif containing 2)

Decreased expression (100):
- FZD4 (frizzled class receptor 4)
- KMO (kynurenine 3-monooxygenase)
- TMEM184A (transmembrane protein 184A)
- KRT8 (keratin 8)
- SLC3A1 (solute carrier family 3 member 1)
- STAG3 (STAG3 cohesin complex component)
- LTO1 (LTO1 maturation factor of ABCE1)
- GNGT1 (G protein subunit gamma transducin 1)
- HPS3 (HPS3 biogenesis of lysosomal organelles complex 2 subunit 1)
- DENND3 (DENN domain containing 3)
- TMEM120B (transmembrane protein 120B)
- RCC1L (RCC1 like)
- SARM1 (sterile alpha and TIR motif containing 1)
- CCDC152 (coiled-coil domain containing 152)
- SLA2 (Src like adaptor 2)
- TCP1 (t-complex 1)
- LOC122455342 (testis-specific serine/proline-rich protein)
- CLU (clusterin)
- SLC5A2 (solute carrier family 5 member 2)
- AKAP12 (A-kinase anchoring protein 12)
- NOC2L (NOC2 like nucleolar associated transcriptional repressor)
- FMNL1 (formin like 1)
- MAP3K14 (mitogen-activated protein kinase kinase kinase 14)
- RBBP4 (RB binding protein 4, chromatin remodeling factor)
- CXCR5 (C-X-C motif chemokine receptor 5)
- ZBTB7C (zinc finger and BTB domain containing 7C)
- SPATA32 (spermatogenesis associated 32)
- MRNIP (MRN complex interacting protein)
- TSR2 (TSR2 ribosome maturation factor)
- EDN1 (endothelin 1)
- PRSS54 (serine protease 54)
- C1orf167 (chromosome 1 open reading frame 167)
- USP24 (ubiquitin specific peptidase 24)
- HARBI1 (harbinger transposase derived 1)
- SIK2 (salt inducible kinase 2)
- TFPI (tissue factor pathway inhibitor)
- DHX8 (DEAH-box helicase 8)
- SNAI3 (snail family transcriptional repressor 3)
- EYA4 (EYA transcriptional coactivator and phosphatase 4)
- SDR39U1 (short chain dehydrogenase/reductase family 39U member 1)
- P4HA3 (prolyl 4-hydroxylase subunit alpha 3)
- SLC18A2 (solute carrier family 18 member A2)
- SGCE (sarcoglycan epsilon)
- BCAS4 (breast carcinoma amplified sequence 4)
- COG5 (component of oligomeric golgi complex 5)
- FBXO22 (F-box protein 22)
- AKR1C2 (aldo-keto reductase family 1 member C2)
- RHOF (ras homolog family member F, filopodia associated)
- RAPSN (receptor associated protein of the synapse)
- ALDH6A1 (aldehyde dehydrogenase 6 family member A1)
- MISFA (mitochondrial sheath formation associated)
- CDK4 (cyclin dependent kinase 4)
- PHF3 (PHD finger protein 3)
- AP1G2 (adaptor related protein complex 1 subunit gamma 2)
- MMACHC (metabolism of cobalamin associated C)
- CERT1 (ceramide transporter 1)
- MROH8 (maestro heat like repeat family member 8)
- EPN2 (epsin 2)
- ATP8B4 (ATPase phospholipid transporting 8B4 (putative))
- SH3D19 (SH3 domain containing 19)
- FAM227B (family with sequence similarity 227 member B)
- FEN1 (flap structure-specific endonuclease 1)
- ANXA1 (annexin A1)
- PPP2R1B (protein phosphatase 2 scaffold subunit Abeta)
- NEMF (nuclear export mediator factor)
- PRSS23 (serine protease 23)
- MRPL43 (mitochondrial ribosomal protein L43)
- HEXB (hexosaminidase subunit beta)
- MAP3K12 (mitogen-activated protein kinase kinase kinase 12)
- KRT10 (keratin 10)
- SULF2 (sulfatase 2)
- MTMR7 (myotubularin related protein 7)
- CP (ceruloplasmin)
- CDC37 (cell division cycle 37, HSP90 cochaperone)
- CCND1 (cyclin D1)
- DDIT3 (DNA damage inducible transcript 3)
- APC2 (APC regulator of Wnt signaling pathway 2)
- TMEM63A (transmembrane protein 63A)
- CTU2 (cytosolic thiouridylase subunit 2)
- ZFYVE16 (zinc finger FYVE-type containing 16)
- IGFBP4 (insulin like growth factor binding protein 4)
- MAT2A (methionine adenosyltransferase 2A)
- CFAP126 (cilia and flagella associated protein 126)
- TMEM165 (transmembrane protein 165)
- FAM161B (FAM161 centrosomal protein B)
- BBIP1 (BBSome interacting protein 1)
- MMS19 (MMS19 cytosolic iron-sulfur assembly component)
- FANCL (FA complementation group L)
- MED16 (mediator complex subunit 16)
- RLIG1 (RNA 5'-phosphate and 3'-OH ligase 1)
- HEATR1 (HEAT repeat containing 1)
- ETFRF1 (electron transfer flavoprotein regulatory factor 1)
- RTRAF (RNA transcription, translation and transport factor)
- CNTD1 (cyclin N-terminal domain containing 1)
- CDC14B (cell division cycle 14B)
- MSMP (microseminoprotein, prostate associated)
- ATG10 (autophagy related 10)
- TRABD2A (TraB domain containing 2A)
- KCNK15 (potassium two pore domain channel subfamily K member 15)
- ACSBG1 (acyl-CoA synthetase bubblegum family member 1)

Gene set: Perturb_440_KD_PRMT5_SRP073189
KD perturbation targeting PRMT5 in A549 cell line (Study accession: SRP073189) (PerturbAtlas)
